# BA-09-ZX42_0.01uM

Organism: Homo sapiens
Source: Harmonizome dataset NIBR DRUG-seq U2OS MoA Box Gene Expression Profiles
Set type: drug perturbation
Association: gene-drug perturbation associations by differential expression of gene following drug perturbation
Measurement: gene expression by RNA-seq

Dose=0.01uM, 4-(Phenylamino)benzoic acid (Novartis, 292331)

Increased expression (1):
DDTL

Decreased expression (4):
- ZSWIM8 (zinc finger SWIM-type containing 8)
- RPL11 (ribosomal protein L11)
- MAGED1 (MAGE family member D1)
- COL4A2 (collagen type IV alpha 2 chain)

Link: https://pubchem.ncbi.nlm.nih.gov/compound/292331
